Organism: Homo sapiens
Source: Enrichr library LINCS L1000 Chem Pert
Set type: genes differentially expressed after treatment with a drug or compound
Resource: https://clue.io/

Up-regulated or higher (16):
ADSL, AKIRIN2-AS1, AKR1A1, BLNK, BLOC1S1, C2orf72, CLCNKB, CTNNAL1, ERAP1, FTSJ1, GINS2, HESX1, LEPR, LMX1B, NFIB, PLCB3

Down-regulated or lower (2):
KIAA0753, PLA2G15

Gene set: CPC006 HT29 6H-hli 373-10.0
